Gene set: CD1D
Species: Homo sapiens
Database: Harmonizome dataset CM4AI KOLF21J CRISPRi Gene Perturbation Atlas
Description: CD1d molecule. This gene encodes a divergent member of the CD1 family of transmembrane glycoproteins, which are structurally related to the major histocompatibility complex (MHC) proteins and form heterodimers with beta-2-microglobulin. The CD1 proteins mediate the presentation of primarily lipid and glycolipid antigens of self or microbial origin to T cells. The human genome contains five CD1 family genes organized in a cluster on chromosome 1. The CD1 family members are thought to differ in their cellular localization and specificity for particular lipid ligands. The protein encoded by this gene localizes to late endosomes and lysosomes via a tyrosine-based motif in the cytoplasmic tail. [provided by RefSeq, Jul 2008] (NCBI Entrez Gene Database, 912)
Set type: gene perturbation
Association: gene-gene perturbation associations by differential expression of gene A following perturbation of gene B
Measurement: gene expression by RNA-seq

Increased expression (225):
GRIN3A, LRIT3, SLC28A2, WDR81, GSTT2B, MYT1L, KIF9, UQCRHL, ADGRG1, SPATA45, MS4A6E, CLEC19A, MOG, NKX6-2, OR2A5, ERVV-2, LOXHD1, SPACDR, FAM110D, DNAAF8, ZCCHC17, NECAB3, ATP13A4, TXNDC8, FOXD1,
PCDHB1, TNNI1, RP1, ADGRE1, SLC46A3, TBX22, MEP1B, MEP1A, CLEC12A, CACNG2, ZNF285, SLC25A47, APLN, SPNS2, CD68, CX3CR1, HBD, GMNC, SPINK14, NAA11, B3GNT8, ATOH8, TAS2R19, CACNG1, DEFB124,
KCNJ5, SLC22A13, CEP295NL, RSPO1, ASPA, MFAP5, C19orf67, TNIP3, KCNRG, BIRC3, GRIN2C, LITAFD, STYXL2, SPATS1, CES4A, OTOA, PROP1, ACER1, SPRR2B, SPRR2A, SPRR2F, SMIM36, DEPP1, CCN5, IFT70B,
SPAAR, SERTM2, LY6L, DEUP1, ITPRID1, SPDYE9, FLACC1, H3-3B, OR6F1, BDKRB2, RANGRF, GOLGA7B, NR1I3, PTP4A1, CALCA, OLAH, IL31RA, CRLF2, C5orf58, PCDHB13, SIM2, RPL13, INAFM2, KCND1, PCDHGC4,
PALLD, FAM131C, STARD6, SAMD15, C6, C1QTNF1, TLR6, PTPRB, POTEI, CSTA, POF1B, EFCAB3, THTPA, GET4, JSRP1, PRM1, WFDC1, KRTAP5-10, PHACTR3, PSORS1C1, LIMS2, LPAR5, ANKRD31, SCGB1A1, VMAC,
PHOSPHO1, ITGBL1, SLC52A3, TREH, CEBPZ, DAPL1, BCL2L15, NOTCH4, INSL6, TYR, LMX1A, CCDC78, TMEM255A, ITGB3, ABCB1, FAM209B, TTC9B, WNT7B, TMEM132E, CDRT15L2, CALR3, PRR35, KCNV1, OR52N2, ZNF534,
ACADL, SPDYE2B, STAP1, DNAH2, DCST1, GPRC5D, NKPD1, ACSM2B, LANCL3, GGN, ZNF648, RANBP10, GLB1L, PCDHGA11, WAS, EBI3, LOC102724877, FOXP3, CPLX4, GRAP2, KCNH3, CACNA2D4, PSMA8, TGM1, SPACA5,
OR56B1, SMIM13, TMEM184C, PAQR8, INSYN2B, XK, AMH, ZNF470, TMEM272, MED1, SHISAL2A, SKIC8, RPS3A, RGL4, NOL12, CLASP1, ZNF692, HSP90B1, CPEB3, GABRB1, EMC2, GCNT1, CALCOCO2, COMMD7, GABRR3,
SLC4A9, GUCA1A, GRSF1, ANKRD34B, GZF1, PLA2G4C, LMTK3, FAU, EMC8, VDAC2, HDAC1, PHGDH, HOOK1, JAGN1, SEMA3F, ESCO2, NAA35, CORIN, RAPGEF2, CDC27, GNA12, FAM20A, BCL6, LRBA, RGS14

Decreased expression (99):
- CCDC141 (coiled-coil domain containing 141)
- TM7SF2 (transmembrane 7 superfamily member 2)
- TP53TG5 (TP53 target 5)
- MYOT (myotilin)
- INPP1 (inositol polyphosphate-1-phosphatase)
- PELI3 (pellino E3 ubiquitin protein ligase family member 3)
- NEURL2 (neuralized E3 ubiquitin protein ligase 2)
- CAPN3 (calpain 3)
- NR4A2 (nuclear receptor subfamily 4 group A member 2)
- NDUFA1 (NADH:ubiquinone oxidoreductase subunit A1)
- HECA (HECA ribonucleoprotein granule regulator)
- SNPH (syntaphilin)
- CCR10 (C-C motif chemokine receptor 10)
- CYSTM1 (cysteine rich transmembrane module containing 1)
- SNAI1 (snail family transcriptional repressor 1)
- NPB (neuropeptide B)
- SPX (spexin hormone)
- GYPE (glycophorin E (MNS blood group))
- ASPG (asparaginase)
- SPOCD1 (SPOC domain containing 1)
- CARMIL3 (capping protein regulator and myosin 1 linker 3)
- PTPA (protein phosphatase 2 phosphatase activator)
- FKBP6 (FKBP prolyl isomerase family member 6 (inactive))
- CYP2C8 (cytochrome P450 family 2 subfamily C member 8)
- SAMD10 (sterile alpha motif domain containing 10)
- PRR15 (proline rich 15)
- PRRT1 (proline rich transmembrane protein 1)
- CACNA1S (calcium voltage-gated channel subunit alpha1 S)
- TNFSF13B (TNF superfamily member 13b)
- TMEM191C (transmembrane protein 191C)
- METTL27 (methyltransferase like 27)
- IL17D (interleukin 17D)
- WNT5A (Wnt family member 5A)
- AQP4 (aquaporin 4)
- LYPD1 (LY6/PLAUR domain containing 1)
- NAA25 (N-alpha-acetyltransferase 25, NatB auxiliary subunit)
- RASA4 (RAS p21 protein activator 4)
- GAB3 (GRB2 associated binding protein 3)
- MUC4 (mucin 4, cell surface associated)
- APOB (apolipoprotein B)
- FBP1 (fructose-bisphosphatase 1)
- CD52 (CD52 molecule)
- CCDC88B (coiled-coil and HOOK domain protein 88B)
- STRC (stereocilin)
- AK1 (adenylate kinase 1)
- HSD17B1 (hydroxysteroid 17-beta dehydrogenase 1)
- ANKFN1 (ankyrin repeat and fibronectin type III domain containing 1)
- APBB3 (amyloid beta precursor protein binding family B member 3)
- C22orf23 (chromosome 22 open reading frame 23)
- MRPS7 (mitochondrial ribosomal protein S7)
- OTOG (otogelin)
- DYNLT2 (dynein light chain Tctex-type 2)
- TRIM9 (tripartite motif containing 9)
- SMTN (smoothelin)
- MON1A (MON1 vesicular trafficking associated A)
- FUBP1 (far upstream element binding protein 1)
- TMEM38A (transmembrane protein 38A)
- CTNNA1 (catenin alpha 1)
- PLEKHA1 (pleckstrin homology domain containing A1)
- LSM10 (LSM10, U7 small nuclear RNA associated)
- COQ9 (coenzyme Q9)
- NCAM1 (neural cell adhesion molecule 1)
- NEDD8 (NEDD8 ubiquitin like modifier)
- ZMYM4 (zinc finger MYM-type containing 4)
- JARID2 (jumonji and AT-rich interaction domain containing 2)
- CD47 (CD47 molecule)
- RPL39L (ribosomal protein L39 like)
- TRIAP1 (TP53 regulated inhibitor of apoptosis 1)
- PGRMC2 (progesterone receptor membrane component 2)
- IPO11 (importin 11)
- TUT1 (terminal uridylyl transferase 1, U6 snRNA-specific)
- SCX (scleraxis bHLH transcription factor)
- NANP (N-acetylneuraminic acid phosphatase)
- SLC30A3 (solute carrier family 30 member 3)
- ZNF326 (zinc finger protein 326)
- ZNF773 (zinc finger protein 773)
- PARS2 (prolyl-tRNA synthetase 2, mitochondrial)
- SUMF1 (sulfatase modifying factor 1)
- GSTM3 (glutathione S-transferase mu 3)
- FILIP1 (filamin A interacting protein 1)
- RABGGTB (Rab geranylgeranyltransferase subunit beta)
- CILK1 (ciliogenesis associated kinase 1)
- RGP1 (RGP1 partner of RAB6A GEF complex)
- NEK8 (NIMA related kinase 8)
- TOLLIP (toll interacting protein)
- TYW1B (tRNA-yW synthesizing protein 1 homolog B)
- U2SURP (U2 snRNP associated SURP domain containing)
- INA (internexin neuronal intermediate filament protein alpha)
- BKGD (beta-keto-L-gulonate decarboxylase)
- ZNF567 (zinc finger protein 567)
- ZNF613 (zinc finger protein 613)
- CHEK2 (checkpoint kinase 2)
- CTU2 (cytosolic thiouridylase subunit 2)
- NMRAL1 (NmrA like redox sensor 1)
- LHX4 (LIM homeobox 4)
- PLPBP (pyridoxal phosphate binding protein)
- MECP2 (methyl-CpG binding protein 2)
- ADAM19 (ADAM metallopeptidase domain 19)
- C11orf24 (chromosome 11 open reading frame 24)
